Organism: Homo sapiens
Source: Harmonizome dataset Carcinogenome Chemical Perturbation Carcinogenicity Signatures
Set type: small molecule perturbation
Association: gene-small molecule perturbation associations by differential expression of gene following small molecule perturbation
Measurement: gene expression by L1000 assay

Increased expression (25):
LCN2 CXCL2 NUDT9 MINDY1 GSTZ1 COL11A1 KCTD5 TREM1 GPATCH8 SIRT3 POLR2K PNKP SPG7 COLGALT1 DCUN1D4 LIPT1 RIC8A EMC2 BET1 CXCL8 RAB5B TIMM17B SLC25A32 GAA ARPC1B

Decreased expression (48):
- PSMB8 (proteasome 20S subunit beta 8)
- PPP2R5E (protein phosphatase 2 regulatory subunit B'epsilon)
- SMNDC1 (survival motor neuron domain containing 1)
- ZNF586 (zinc finger protein 586)
- PCNA (proliferating cell nuclear antigen)
- PUF60 (poly(U) binding splicing factor 60)
- DNM1L (dynamin 1L)
- C2CD5 (C2 calcium dependent domain containing 5)
- MAP7 (microtubule associated protein 7)
- CDC25B (cell division cycle 25B)
- ST6GALNAC2 (ST6 N-acetylgalactosaminide alpha-2,6-sialyltransferase 2)
- DNAJC15 (DnaJ heat shock protein family (Hsp40) member C15)
- FASTKD5 (FASTK mitochondrial RNA regulator 5)
- GRWD1 (glutamate rich WD repeat containing 1)
- SPAG4 (sperm associated antigen 4)
- RAD51C (RAD51 paralog C)
- OXA1L (OXA1L mitochondrial inner membrane insertase)
- LSM5 (LSM5 homolog, U6 small nuclear RNA and mRNA degradation associated)
- ZNF134 (zinc finger protein 134)
- SNX11 (sorting nexin 11)
- ZNF180 (zinc finger protein 180)
- ZNF274 (zinc finger protein 274)
- HSPA2 (heat shock protein family A (Hsp70) member 2)
- TPPP3 (tubulin polymerization promoting protein family member 3)
- UBE3C (ubiquitin protein ligase E3C)
- EIF5 (eukaryotic translation initiation factor 5)
- YARS2 (tyrosyl-tRNA synthetase 2)
- ASPA (aspartoacylase)
- INTS13 (integrator complex subunit 13)
- LPAR3 (lysophosphatidic acid receptor 3)
- LY6G6C (lymphocyte antigen 6 family member G6C)
- IPO8 (importin 8)
- NRIP1 (nuclear receptor interacting protein 1)
- SYNJ2BP (synaptojanin 2 binding protein)
- HLA-DMA (major histocompatibility complex, class II, DM alpha)
- CHURC1-FNTB (CHURC1-FNTB readthrough)
- AGTR1 (angiotensin II receptor type 1)
- ERBB4 (erb-b2 receptor tyrosine kinase 4)
- BICD1 (BICD cargo adaptor 1)
- P2RY14 (purinergic receptor P2Y14)
- ZNF551 (zinc finger protein 551)
- PLEKHA5 (pleckstrin homology domain containing A5)
- CSTF2 (cleavage stimulation factor subunit 2)
- RBMX (RNA binding motif protein X-linked)
- FKBPL (FKBP prolyl isomerase like)
- SEC14L5 (SEC14 like lipid binding 5)
- MAG (myelin associated glycoprotein)
- ST6GALNAC5 (ST6 N-acetylgalactosaminide alpha-2,6-sialyltransferase 5)

Gene set: CRCGN011_HEPG2_24H:O13
tributyl phosphate 39.6 um perturbation at 24 h in HEPG2 (Carcinogenome)
